# NR1D2 knockdown 96h HA1E

Organism: Homo sapiens
Source: Enrichr library L1000 Kinase and GPCR Perturbations
Set type: genes differentially expressed after knockdown, knockout, mutation or overexpression of the named gene
Resource: https://clue.io/

Up-regulated or higher (300):
RS1, MYO7B, ADAMTS12, PAOX, RBMXL2, ZNF419, ZZEF1, TNKS, PACS1, DIPK2B, LOC100129250, TNP2, NTSR2, FOXP3, NSUN7, ZNF79, DENND6B, LRRC3, RXRB, PPP1R2C, GPC1, TBX10, PDE3A, PRKCQ, MYO3A,
ELK4, FLJ11292, TAS2R8, KIAA0509, TEX41, MAP3K13, RASA3, ZNF324, TBCD, LOC1720, H2BC17, LINC03124, CA5B, PAPOLB, FUBP1, GTF3C2, LINC01963, LOC100294145, CEBPZ, KIF1C, INSRR, AMELY, ZXDB, POFUT2, TAPT1,
PCDHGA1, CEACAM6, KCNA1, TPR, MLL4, TRPC5, VIM, RPL18, EIF3J, RNF32, NUDT7, ERC2-IT1, SLC22A13, TPT1P8, KHDC4, ZNF440, DNASE2B, TACR1, RPS19, TRHR, USP29, SIPA1L3, DMWD, COPS7B, MUSK,
ZNF343, LRRC14, FOXD3, HTR7P1, TAOK2, GBF1, ADAM5, TRIP11, OR2H2, S100A5, SMG6, CD28, GML, MEA1, ZC3H7B, MLNR, PPIAL4A, GAS8-AS1, SP4, FASLG, CDK5R1, RAP1GAP, POU1F1, EEF1A1, RPS3A,
TMSB10, INE1, DNAH2, ETV1, N4BP3, SYCE1L, TAGLN, RAB40A, DDR1-DT, RBMY2FP, RRH, ASCL3, CCR6, SARDH, RUNX2, H4C5, LOC100507164, PAX1, CCN1, TOPBP1, CRHR2, IKZF3, MTMR7, RPS13, MZF1,
TRMT44, GSTT4, EN1, MTRF1L, ELOA2, CHRNA4, SEMA4G, TMEM8B, UFL1, WNT1, AQR, H2AC16, ZNF587, ADH7, DLGAP1, LRPPRC, DRD3, OPN1SW, TPT1, RPL30, GP6, EFNA2, ZNF696, HUWE1, METTL25B,
ZNF154, SNRNP200, OR7C1, FEV, FLJ21369, PCDHA5, ZBTB3, GPR157, IBA57, CRACDL, RAPGEF3, IL36A, H1-6, TNKS2, COQ8B, ZFR2, SZT2, CCZ1, MCFD2, FLJ42627, CTAGE11P, MAMLD1, ADAM30, PRPH2, H4C4,
BPY2, NPVF, AGBL3, GRIP1, ZNF132, VN1R1, FRAS1, NOL10, FAM86B1, PCNX2, NR5A1, H4C2, HOXD12, GPR4, SLC7A4, CROCC, SGSM2, NAG18, NR2E3, RPS2P45, MKRN3, PCDHGA3, MED8, SMR3A, OR11A1,
VENTXP1, DHDDS, ZNF81, IGSF9B, PPP6R3, TRPM1, TMEM214, PDGFRA, TMEM121, COL4A3, SCUBE3, PAX4, IMPG1, GLP2R, ADRA1A, PDE7B, TIGD6, DOP1A, GPR135, HRH4, ZNF550, CD8B, TMEM208, SRGAP3, SMIM14,
CERNA1, GOLGA8G, SLIT1, KLRC4, RPL7, NOVA2, SLC35E1, P2RY10, LOC257152, RASSF8, EML4, EFCC1, EDN3, KRTAP1-3, LRIT1, NHLRC2, SMG7-AS1, RACK1, CHRNE, RETREG2, LATS1, ZNF749, SPAM1, RNF40, LCMT2,
VPS9D1, MYNN, SP3P, BET1L, FGF23, TIMM50, EXOC7, CNOT4, KIR3DX1, ZNF3, ZNF484, RGS6, ETV3, RUSF1, PPIA, ZNF235, VAC14, ZNF814, KIAA1654, TRBV10-2, CALCR, DCLK2, H4C7, EDA, CFAP68,
RPL9, ZNF780B, DISC1, SIGLEC8, GPR173, HCRTR2, CDH9, CRYGA, IL16, GABRG3, HPCAL4, AGFG2, KRT35, DOCK6, SLC4A5, CFAP43, DTNB, SHANK2, EEF1G, GIPR, BCL2, PHF20L1, ZNF460, NCR3, CLSPN

Down-regulated or lower (300):
SLC12A4, TUBA3C, HNRNPC, PRPSAP2, RASGRF1, WSCD2, PCYT1B, EXOG, PCDHA2, KLHL22, MUC3A, RND1, ATF6B, ULBP1, PAPPA2, SNX2, POLDIP3, HMCES, SNTB2, UNC119, HSD17B3, CEP85, PARP2, IST1, RHEB,
GRM4, CLCN7, BLMH, GRIN2C, PRY, TIMELESS, KRTAP5-8, ZCCHC4, IKBKB, MAP7D3, LHX5, SGK2, SLC49A3, KLHL36, MAPK4, SHH, GPT, BRAP, P2RX2, CFTR, ZSCAN2, SFRP5, FARS2, RND3, NUP88,
HFE, PIWIL2, METAP2, SFT2D2, DLX6, PBRM1, SEMA7A, COQ3, MTNR1B, NEURL1, SPART, ZNF197, CTNS, DNM1L, ANKRD40, TADA2A, CHRNA6, RAB3GAP1, MBL1P, GSK3A, PHF8, GTPBP1, PKD2L1, TEFM, IFNA4,
PLA2G2F, FRMD8, LFNG, TIAM1, MED6, BMP8A, DUS2, FBXO24, TTC12, BLTP3B, PHEX, ANKS1B, EPHB2, CLCF1, DGCR5, PRUNE1, ONECUT1, EFCAB11, GRM8, WDR48, ADM2, CADM3, SLC22A14, RFXAP, ITSN1,
LGI2, CBLB, ELL, ROM1, P2RY6, ZFYVE21, EMILIN2, KCNK10, ZNF142, RGS7, TLE1, FSTL4, ENOX2, BACH1, CTNNA1, TTC21B, VPS33A, LOC441601, PPP2R5D, SIPA1, OTUD4, CHML, STUB1, PRORP, RNASEL,
PRRG3, TICAM1, ITCH, COL4A1, ARNT, PPFIA2, LMX1B, CELA2B, CHRD, SMURF1, LARP4B, C1orf159, TMPRSS5, PAX7, CRYZL1, RHO, PCYT1A, PRDM5, MMP19, XCR1, EYA3, XKR8, UBE2D1, AFF4, SLC6A11,
CYTH3, PCBD1, INPP5J, PHTF1, ZNF207, CGGBP1, CES1, PHLDB1, AOC4P, TCP11L1, PLAA, LHX1, ITPK1, TBL1Y, MTNAP1, PIGC, ANKRD26, PTPN21, OSBP2, INPP4A, WNT2, CRYBB2P1, CASC3, BCAP29, L2HGDH,
NPAS1, PDCD1, PXDN, MAST2, SSX3, JPH2, SYT2, TAF4, ADAM15, COA7, LOC100129648, ZNF248, PNPLA3, ESPN, C6orf15, LILRB4, DYRK1A, SNX16, GUCA1B, ZFAND5, CACNA1S, SLC66A3, ATP11A, TBX6, CCDC85C,
LNPEP, GARRE1, DAPK3, HROB, RBMS2, EN2, LOC100130741, IGHG1, HEPH, BBS7, DCAF17, CACNG1, CPA2, SLC15A1, PSMB2, CNTNAP3B, HIVEP3, PSORS1C1, KANK1, ABL2, DGKQ, TNR, AGR2, PRCP, PSEN2,
LRCH1, ERBB3, RABGGTA, MAN2B1, ODAD2, IFNA7, ASCL2, WDFY3, MAFK, SAA3P, TIMM17B, PPP2R5E, TAF6L, GRM1, HSD3B1, LOXL3, APAF1, KRT33B, IFT56, RAB7A, WIF1, SBSPON, CLASP2, ZNF639, SRPK2,
PGGT1B, GMIP, TOR1A, NXPE3, CEP68, CCNT1, SLC35F6, ZFYVE16, PRX, TBX4, AUNIP, MINDY3, LINC01558, CRTC1, MAGEC2, SOCS3, LRRFIP2, HSPA8, IFNAR2, MGAT5, SETD4, MRTFA, RECQL5, MMP26, ATXN3,
KRT83, MOS, DKFZP434A062, CDK5RAP1, ATG14, POM121L2, UIMC1, AMBN, SNX29P2, DHRS12, GLE1, LOC646934, TMEM161A, GEMIN7, C14ORF56, LILRA1, SAMD4A, GLI3, ZCCHC10, NHERF4, TPSG1, KCNC4, IKZF4, VSX1, RUNX1
